Organism: Homo sapiens
Source: Enrichr library LINCS L1000 Chem Pert Consensus Sigs
Set type: genes differentially expressed after treatment with a drug or compound
Resource: https://maayanlab.cloud/sigcom-lincs/#/Download

Up-regulated or higher (248):
GPER1, EIF2S3, GBP1, NQO2, FABP5, CUBN, BIRC5, EVL, NPHS2, PNO1, USP7, UCHL1, SLC7A9, KL, ACAA2, EMP2, PODXL, FOXM1, JAM2, ACD, ADIRF, GFRA1, MXRA5, PBLD, PSMB8,
ABLIM1, TPX2, SLC47A1, UCP2, MT1F, TMEM131, CNOT7, FKBP9, DLD, MID1, HPD, TUBB6, POSTN, GGH, NR2F6, NR2F1, MAF, MCAM, RAB1B, SYNPO, TXNDC9, ACTG2, TNS1, TRIP6, PIPOX,
UPB1, TMEM223, AKR1C1, ALB, SCGB1A1, PLK1, RBM34, EIF5A, HLA-B, BHMT, FBP1, BCAM, KCNJ16, PTN, MYBL1, ASCL1, PAH, TUBB2B, MNAT1, ICAM1, MAPK13, RAB8B, PCOLCE2, POLD4, TNFSF10,
DPEP1, G0S2, NR3C1, GNAI1, APOB, ABCG2, ASPA, SKA1, HLA-C, IGFBP5, WWTR1, CLIC5, DDAH2, PEBP1, EFNB2, ANK2, MAB21L2, PHLDA1, PCYOX1, SLC17A3, KHK, HOPX, SDC4, MYH11, COG7,
SCNN1B, SLC12A1, ANXA10, CES2, SLC22A8, DDX39A, TSPAN8, BLM, CYB561, XPNPEP2, POLA2, CXCL14, TSPAN12, TRAF3IP2, CXADR, CA12, PTPRZ1, ALDH3A2, ITGA8, PCK1, UPK1B, YME1L1, E2F2, BPHL, TUBB2A,
MT1H, EHBP1, MSN, REEP1, DUSP6, LASP1, TP53I3, NUSAP1, SOSTDC1, ANGPT1, MATN2, ZIC1, MDFIC, IGFBP6, ACKR3, EPCAM, SEL1L3, CSRP2, GNA13, APOM, LRRN3, GSTA1, GRWD1, SPRED2, RNF128,
NGRN, PTPRO, NPR3, MAN1C1, DNAJB1, BBOX1, MT1E, DACH1, CFH, ALPL, WFDC2, MSMB, UMOD, MYL9, TFPI, MECOM, HMGN3, ALDOB, RFC2, CYP4B1, HOXC10, TYRP1, FMO2, MAOB, SMYD2,
PDZK1, LGALS3BP, NEDD9, TMEM176A, CDK2AP2, KMO, GPX3, LCMT2, MGP, NKX3-1, TGIF2, ID4, FGFR3, AKR1C2, PLIN2, XPO7, TOX, ACTA2, FABP1, CADM1, CPS1, OLFM1, CRYBG1, TIMP4, CDC45,
ADGRF5, EXO1, IFIT3, FOLR1, RSAD2, RRAS2, FBLN5, PBK, ETS1, BMI1, AKAP12, GAL, ZDHHC6, DDA1, NES, GBA3, PRC1, RBBP8, GOLT1B, SPAG5, TMSB15A, AQP3, CLU, RNASEH2A, AQP1,
BHMT2, PIK3C2B, PPP1R14B, ACAT2, ARL6IP1, PRDX2, RPA3, PIP4K2B, ITPR3, TLE3, TAP1, CDC25A, GRK5, ENPEP, MXRA7, NEBL, TUBB4B, RRM1, DCLK1, METTL9, CCNA2, NELL2, ELN

Down-regulated or lower (242):
ABHD3 ACAD8 ACSL1 ADA ADAM10 ADCY7 AHCYL1 AMIGO2 ANXA1 ANXA4 APMAP APOBEC3B ARHGEF4 ARL6IP5 ASRGL1 ATP6V1D ATP8A1 ATXN1 BAZ2B BECN1 BLNK BLVRB BTK C1QTNF3 CALML5
CAST CCL19 CCNG2 CCNL1 CD14 CD163 CD1E CD40 CD9 CD99 CDC25B CDK5RAP3 CDKN1B CDS1 CEACAM6 CEACAM7 CILP CLEC10A CLEC11A CLEC4A CNPY3 COL11A1 COL4A5 COPS7A CPVL
CSAD CSF1R CSF2RB CST3 CTSK CTSZ CXCL1 CXCL13 CXCL8 DAAM2 DAD1 DDIT3 DDIT4 DDX42 DEPTOR DHRS2 DMXL2 DNAJB14 DUSP10 EDEM1 EIF5 ELF2 EMC3 ETHE1 EXT1
F13A1 FADS2 FAP FASTKD5 FCER1A FCN1 FGB FGR FN1 FOS GABBR1 GABRE GAS1 GAS7 GCA GDF15 GLRX GNA15 GNE GNMT GRIA2 HCK HERPUD1 HMGCS1 HMOX1
HNRNPA1 HSPA2 HSPA6 IDH2 IFT20 IGF2BP3 IGSF6 IL13RA1 IL18 INPP4B INSIG1 IRS2 ITGA4 JCHAIN KIAA0513 KLK6 LAT2 LCN2 LCP1 LEF1 LEFTY1 LGMN LILRA2 LIPG LPIN1
LRRC1 LUC7L3 LXN LY75 LYST LYZ MAGED1 MAP1LC3B MAP3K5 MAP7 MERTK MFSD1 MICAL1 MMP7 MMP9 MNDA MPO MS4A4A MS4A6A MTHFD2 MUC16 MUC4 MUC5B MYO6 NAMPT
NFATC3 NNMT NOTCH2 NOTCH2NLA NPC1 NPC2 NPEPL1 NPTX2 NRIP1 NRXN3 NSDHL NUP58 OGT OPN3 P4HA1 PADI2 PCTP PIGF PLA2G2A PLAGL1 PLCB1 PLCXD1 PLXNC1 POLR2I PRKACB
PRKCB PROM1 PRRG1 PSAP PSD3 PTPRM QPCT RAB9A RARRES1 RCBTB1 RGS4 RHOBTB3 RIN2 RNASE6 RNF130 RTN1 S100A8 S100A9 SC5D SCD SCGB1D2 SCGB2A1 SCPEP1 SEL1L SELL
SERINC5 SESN1 SFRP1 SFRP4 SHB SIDT2 SLC1A1 SLC31A2 SLC38A2 SLC46A3 SPAG1 SRP54 SRPK2 SRPX STXBP3 SYNGR3 TBC1D9 TCN1 TGFBI THBS2 THEMIS2 TIAM1 TLE1 TLR1 TMEM147
TMX4 TNFAIP2 TNFRSF10B TRIB3 TSC22D1 UBE2A UGDH VCAN VPS13C VPS28 WIPI1 WLS WSB1 ZBTB10 ZDHHC11 ZFAND5 ZNF226

Gene list: Fenbufen
